# LJP009 HEPG2 24H-dabrafenib-0.12

Organism: Homo sapiens
Source: Enrichr library LINCS L1000 Chem Pert
Set type: genes differentially expressed after treatment with a drug or compound
Resource: https://clue.io/

Up-regulated or higher (84):
ACTN1, AKAP12, AMIGO2, ANXA1, AREG, ARHGEF2, ASNS, BCAT1, CARS1, CCN1, CD59, CFLAR, CHI3L1, CTSB, CTSL, CXCL8, CYP4B1, DBN1, DDIT4, DKK1, DLC1, DUSP6, EGR1, EIF4EBP1, F2RL1,
FABP4, FGFR1, FHL2, FOSL1, GLRX, GRB10, GREM1, HAPLN1, HBEGF, HDGFL3, HOMER1, IDO1, IER3, IGFBP4, INHBA, INPP1, ITGA5, LMNA, LRP10, LY75, MAFF, MARCKSL1, MDK, MET, MT1F,
MT1H, MT1M, MT1X, MTHFD2, NOS3, PHLDA1, PLAUR, PRSS3, PTX3, RCN1, RGS1, RGS4, RHOC, S100A12, SAT1, SERINC3, SERPINE1, SLC35F2, SLC5A3, SLC7A1, SOX4, SQOR, SYNJ2, TFPI, TGM2,
THBD, THBS1, TM4SF1, TOMM34, TSC22D1, VNN1, WARS1, WWTR1, YARS1

Down-regulated or lower (63):
- LOC100505650
- ARPP19 (cAMP regulated phosphoprotein 19)
- TTN (titin)
- HTRA1 (HtrA serine peptidase 1)
- SKP2 (S-phase kinase associated protein 2)
- FDFT1 (farnesyl-diphosphate farnesyltransferase 1)
- ACTC1 (actin alpha cardiac muscle 1)
- AK4 (adenylate kinase 4)
- EBP (EBP cholestenol delta-isomerase)
- SYBU (syntabulin)
- AGT (angiotensinogen)
- SC5D (sterol-C5-desaturase)
- TSPAN8 (tetraspanin 8)
- HMGCS1 (3-hydroxy-3-methylglutaryl-CoA synthase 1)
- GINS2 (GINS complex subunit 2)
- PRUNE2 (prune homolog 2 with BCH domain)
- TMEM97 (transmembrane protein 97)
- P3H2 (prolyl 3-hydroxylase 2)
- PPP1R3C (protein phosphatase 1 regulatory subunit 3C)
- CSRP2 (cysteine and glycine rich protein 2)
- CEBPA (CCAAT enhancer binding protein alpha)
- CDC42 (cell division cycle 42)
- FABP7 (fatty acid binding protein 7)
- BIRC5 (baculoviral IAP repeat containing 5)
- CX3CR1 (C-X3-C motif chemokine receptor 1)
- IFIT1 (interferon induced protein with tetratricopeptide repeats 1)
- IDI1 (isopentenyl-diphosphate delta isomerase 1)
- ABCC6 (ATP binding cassette subfamily C member 6)
- MCM5 (minichromosome maintenance complex component 5)
- CYP51A1 (cytochrome P450 family 51 subfamily A member 1)
- DHCR24 (24-dehydrocholesterol reductase)
- GLUL (glutamate-ammonia ligase)
- DHCR7 (7-dehydrocholesterol reductase)
- SPON1 (spondin 1)
- GJA1 (gap junction protein alpha 1)
- IFITM3 (interferon induced transmembrane protein 3)
- TMT1A (thiol methyltransferase 1A)
- CFB (complement factor B)
- EFEMP1 (EGF-like fibulin extracellular matrix protein 1)
- SCD (stearoyl-CoA desaturase)
- HMOX1 (heme oxygenase 1)
- CPE (carboxypeptidase E)
- SQLE (squalene epoxidase)
- OLFM1 (olfactomedin 1)
- CRYAB (crystallin alpha B)
- NEB (nebulin)
- CHEK2 (checkpoint kinase 2)
- GOLPH3L (golgi phosphoprotein 3 like)
- IGFBP2 (insulin like growth factor binding protein 2)
- MCAM (melanoma cell adhesion molecule)
- MSMO1 (methylsterol monooxygenase 1)
- HSPA2 (heat shock protein family A (Hsp70) member 2)
- DIPK1A (divergent protein kinase domain 1A)
- NSG1 (neuronal vesicle trafficking associated 1)
- LMNB1 (lamin B1)
- FHL1 (four and a half LIM domains 1)
- CLU (clusterin)
- SERPINF1 (serpin family F member 1)
- TF (transferrin)
- GSTT1 (glutathione S-transferase theta 1)
- REEP1 (receptor accessory protein 1)
- PNOC (prepronociceptin)
- RARRES2 (retinoic acid receptor responder 2)
